alitretinoin DB00523 rat GSE3952 sample 2673
Rattus norvegicus, Enrichr library Drug Perturbations from GEO

Study: GSE3952
Set type: genes differentially expressed after treatment with a drug or compound
Resource: http://www.ncbi.nlm.nih.gov/geo/

Up-regulated or higher (117):
Rps21, Fgb, Cyp2c22, LOC100233206, Crot, Ctps2, LOC100366233, Spink1, Cox5b, Rup2, Decr2, Slc28a2, Abcd3, Plin2, Ubb, Apoc1, LOC499182, Serpina3l, Gnmt, Serpina3c, LOC501503, Tf, mt-Nd6, Tmt1b, Mt1a,
mt-Co3, Cyp2c6, LOC499355, Rpl17-ps1, Atp5f1b, Bsg, Cd36, CYP2C6V2, Alb, Mdh1, Cp, Rpl26, Hmgcs1, Sult1c3, Kng2, mt-Co2, Avpr1a, Cyp2e1, Cyp2c7l1, Itih4, Tkfc, F2, Cd36l1, Igfbp2, G6pc1,
Apoa2, Cyc1, Gstt2, Fabp6, C1s, C3, Fdx1, Mt2, Cyp3a9, C4bpa, Hsd3b7, Fasn, Cox6c, Map3k12, C9, Kng1, mt-Cytb, Ambp, Apoa4, Hpx, Cyp2c7, Rpp21, Crp, Serinc1, mt-Co1,
LOC361942, LOC100363106, Kynu, Ndufv2, Apoe, Sardh, Orm1, mt-Atp6, Sult1b1, LOC100362110, Rpl19l4, mt-Nd5, Serpina1, Scd, Srd5a1, Fmo1, Cyp51, Amacr, Gc, Aldh1l1, Scd3, Idi1, Thrsp, LOC100361879, Sub1,
Msmo1, Cfb, Sftpc, Atp5po, LOC257642, Tmsb4x, Rpl21, Apoc3, Tmbim6, Apcs, Cyp2c12, Rnase4, Gckr, Pabpc4, Kctd13, Hp, Bhmt

Down-regulated or lower (482):
Gstm2, Rps17, Fth1, Il33, Igfals, Pcbd1, Il6r, Sec61b, Rgn, Ca5a, Slc26a1, Serp1, Ndufb4, Apoc4, Rps3, Rps29, Hmgcs2, Rpl39, Map2k2, Fabp5, Sephs2, Ctsb, Asgr2, Ppif, Ass1,
Ahsg, Dbi, Mbl2, Ndufa6, Sult2a2, Rbbp7, Gamt, Btg1, Rps11, Hspa5, Itih3, Rps23, Gpx1, Acsl1, LOC100363987, Ghr, Canx, Psmb2, Rpsa, Psma2, RT1-S3, Abcb11, Slc35b1, Rpl3, Khk,
Ubc, Morf4l2, Cox6b1, Hpd, Rpl28, Rpl18a, Cyb5a, Ndufab1, Lamp2, Ybx3, Myl6b, Rps27l, Ssr3, Rbp1, Fau, Abcc2, Ugt2b15, Atp5pf, Rpl6, Cyp2d2, Fn1, Rpl36, Cnn3, Gch1, Ywhag,
Snrnp70, Agxt, Elob, Akr1a1, Acy1, Sec61a1, Pgam1, Acly, Rbp4, Cltc, Use1, SLCO1A2, mt-Nd1, Tcn2, Ndufv3, Pfn1, Ywhah, Ak4, Pgk1, Apmap, Atp5mc2, Psmc4, OLR1696, Cyp2c23, Slc41a2,
Cox7a2, Pah, Arf4, Ppp2ca, Nxf1, LOC100361864, Gsto1, Slc40a1, Hbb-b1, Spp2, Fkbp4, LOC100362049, Lipa, Mpc1, Rps19, C4bpb, Vcp, Xdh, Eci1, Rpl8, Ppia, C1r, Ech1, Tpi1, Klkb1,
Oas1a, Actg1, Asl, Psap, Akr1c14, Nckap1, Abhd14b, Naca, Gsta5, Apob, Glud1, LOC100364212, Tuba1b, Ahcy, Uox, Cavin3, Bdh1, Sult2a6, Churc1, Hacd3, Hdlbp, Ugt1a5, Mtch2, Hspa8, Hsp90aa1,
Dmgdh, Upb1, Pemt, Aldh3a2, Ywhab, Hnrnpk, Cbs, Ugt1a1, Ndufc2, Pcyt2, Gsta3, Rpl13a, Becn1, Dynll1, Acsl4, Krt18, Dpys, Ppib, Ndufa8, Akr7a3, Afm, Ptp4a1, Pxmp2, Ndrg2, LOC100363434,
Psmc5, Raf1, Slc6a13, Ctss, Ppp2r5a, Gclc, Atp5mc1, Mgst3, Rpl12l2, Tmem205, Cst3, C1qb, Ndufb9, LOC100361259, Pdia3, Baat, Maob, Rpl10, Decr1, Cps1, Cyp27a1, Apoa1, Ugt2b1, Id2,
Cd74, Hsd17b4, Cyp4a1, H2az1, Rpl27a, Rps15, Fdps, Alad, Rpl14, Prodh2, Pttg1ip, Clu, Rps4x, Otc, Gpx4, Adh1c, Tmed10, Hnrnpa3, Aco1, Psma3, Zfand6, Grn, Ephx1, Rpl18, Krt8,
Hspa9, G0s2, Aldob, Aqp9, Apom, Gstk1, Auh, Ctsh, Hsp90b1, Atp5f1c, Serpina3m, Ces1d, Ptma, Gnai3, Serpina6, Insig1, Rab5b, Rpl23, Cyp4f4, Rpl4, Maoa, Snd1, Rpl32l3, Sdc2, Aldh7a1,
Serping1, Rpl17, Ndufc1, Serpind1, Acadm, Atp5f1a, Myl12a, Slc27a2, Sdc1, Calr, P4hb, Serpina4, Pc, Aldh1a1, Clec4f, Rpl37, Gnas, Errfi1, Slc22a18, Nr1h3, Tmed2, Cat, Nutf2, Pzp2, Atp1b3,
Rpl31, Mgst1, Rplp0, Dlst, A1I3, Npm1, Ddx3x, Lrrc59, Hspd1, Ttc36, Rack1, Podn, Comt, RT1-Da, Psmb5, Rpl8l1, C8b, Cycs, Ces2e, Ddt, Rap1b, Rps10, Ugt2b, Prlr, Serpina3n,
Nme2, Ttr, Eef2, Tdo2, Sds, Eef1a1, Cth, Ndufs6, Mug1, Rida, Pgrmc1, Hsph1, Sult2a1, Phb2, Sdcbp, Itm2b, Psma6, Hsd17b13, Slco2a1, Hbbl1, Hikeshi, Psme1, Higd2a, Rpl41, Eef1g,
Acox1, Lipc, Nnt, Gabarap, Rps14, Cyp2d3, Sgk2, Pon1, Hagh, Rab11fip3, Abcc6, Slc2a2, Cyp4f1, Rpl29, Acadl, Slc22a1, Prdx6, HBA1, Rabac1, Etnk2, Ugt2b37, Rps9, Rpl11, Rps12, Qdpr,
Mtarc2, Ifitm3, Ncoa4, Sod1, RT1-Ba, Txn2, Cdo1, Pdia6, Idh1, Cyp2d1, Hibadh, RT1-T24-4, Rpl12, Sult1a1, Stmp1, Hal, Rps2, Got2, Serpina10, Atp5pb, Rpl30, Echs1, Cnbp, Ttpa, Rpl15,
Cox7b, Calu, Mpst, Vtn, Pdia4, Gjb1, Tat, Atp6v0c, Nucb1, Ftl1, Arf1, Zfp36l1, Hsd17b2, Atp5f1e, Arg1, Tuba1c, Dad1, Apoh, Rps6, Ldha, Rps26, Pck1, Cyp4a2, Rpn1, Gns,
Rpl24, Scly, Sec62, Ddc, Pigr, Rpl22, Prdx1, Rps5, Slc25a5, Acsl5, B2m, Atp6v1d, Tor1aip2, Selenop, Cyp2b21, Txnrd1, Rps8, Csnk2b, Nudt4, Mif, Cox4i1, Eif4g2, Sord, Uba52, Pitpna,
Rps18, Aldh2, Proc, UGT2B17, Cox6a1, Mug6, Hsp90ab1, Pebp1, Cyp3a23-3a1, Adk, RT1-CE16, Rps27a, Ctsl, Fkbp11, Ptprf, Cyp2a1, Gstm1, Rps16, Cyp1a2, Got1, Papss2, Cd81, Capza2, Dao, Grina,
Timm23, Hnrnpf, Atp6ap1, Ugdh, Lcat, Mdh2, Rpl5, Aldh6a1, Mrfap1, Aldh1a7, Gabarapl2, Actb, Pros1, Hspe1, Acaa2, Ces1c, Rpl19, Ces1f, Furin, Cyp4f6, Tst, Rpl10a, Rpn2, Fabp1, Psma5,
Paics, St6gal1, Rps3a, LOC687048, Dnaja1, Cd63, Cpt2, Rps15a
